Organism: Mus musculus
Source: Enrichr library RummaGEO DrugPerturbations 2025
Set type: genes differentially expressed after treatment with a drug or compound
Resource: https://rummageo.com/

Up-regulated or higher (580):
A1bg, A4gnt, Abcb9, Abcc4, Abcc5, Abcd2, Abcg1, Abhd15, Abhd17a, Abhd2, Abhd3, Abi3, Abr, Abracl, Acaa1a, Acadl, Acadm, Acer2, Acer3, Acot9, Acsl5, Actr3, Acyp2, Adam10, Adam23,
Adamts15, Adap1, Adcy6, Adcy7, Adora1, Adrb2, Aifm2, Ak4, Aldob, Ankrd13a, Ankrd40cl, Anks6, Ano10, Anxa1, Anxa2, Anxa3, Ap1s2, Apcdd1, Aplp2, Apmap, Apoa4, Apobr, Apoc2, Areg, Arhgap11a,
Arhgap19, Arhgap25, Arhgap27, Arhgef9, Arl4a, Armc8, Arrb1, Arrdc1, Asah1, Asf1b, Atp6v0e, Atp6v1d, Atp9a, Atpaf1, Atxn10, Axl, Batf, Bche, Bmper, Bmx, Bsg, Btbd3, C1qa, C1qb, C1qc,
C1qtnf1, Ca2, Cacng7, Calhm2, Capg, Carnmt1, Cbr1, Cbr4, Ccdc122, Ccng1, Cd207, Cd300a, Cd300lb, Cd38, Cd44, Cd74, Cdc14a, Cdc42ep2, Cdc42ep3, Cdc42se1, Cdk1, Cdkn2c, Cep192, Cers5, Cers6,
Cfap20dc, Cfap36, Cfap44, Cfap57, Cfap69, Cfap95, Chchd6, Chmp6, Chpt1, Chrac1, Chrna2, Cidea, Cidec, Cisd3, Clec1b, Clec7a, Clmp, Clspn, Clstn3, Cma1, Cmtm3, Cnn2, Cnnm1, Col12a1, Colec10,
Colgalt1, Commd10, Copz2, Coq4, Coq9, Coro2a, Coro2b, Cotl1, Crat, Crls1, Crybg2, Cryz, Ctsd, Ctss, Cx3cl1, Cxcl16, Cyba, Cybb, Cyp17a1, Cyp39a1, Dapp1, Dcst2, Dcun1d3, Ddb2, Ddhd2,
Ddx1, Def8, Dele1, Depdc1a, Dhcr24, Dhrs7, Dhrs7b, Dlat, Dlst, Dnah3, Dnajc24, Dnajc6, Dock10, Dpy30, Dse, Dsn1, Eda, Eid1, Elovl5, Elovl6, Emc8, Enc1, Entpd5, Epsti1, Ermp1,
Eva1b, Evl, Fabp4, Fads2, Fam111a, Fasn, Fbp1, Fbxw9, Fcer1g, Fermt1, Filip1l, Fitm1, Fkbp1a, Fli1, Fmo1, Fmo2, Fmo3, Folh1, Fxyd5, G6pdx, Gal3st1, Gale, Galk1, Galk2, Galnt2,
Galnt3, Gatb, Gbe1, Gga2, Gimd1, Gipc2, Gjb3, Glod5, Glrx5, Gna13, Gnai1, Gngt2, Gpam, Gpat3, Gpx4, Gramd1b, Grn, Gusb, Gyg1, Gzma, H6pd, Hadh, Hadhb, Hdgfl3, Hesx1,
Hexa, Hip1, Hk2, HLA-DMA, HLA-DQA1, Hmgcl, Hmgn2, Hnmt, Hoxb8, Hpgds, Hrob, Hspa2, Htatip2, Hycc1, Icmt, Idh2, Ifi30, Igfbp3, Il10rb, Il34, Impa2, Iqgap1, Irgq, Itga9, Itgb2,
Kcnab1, Kcnk4, Kctd12, Kctd17, Kdsr, Khk, KIAA0930, Kif16b, Klhl35, Krt80, Lacc1, Lamb3, Lclat1, Lfng, Lgmn, Lig1, Lipa, Lipg, Lmo7, Lratd2, Lrmda, Lrrc28, Lrtm2, Ly6d, Ly86,
Ly9, Mab21l2, Mab21l3, Macrod2, Mad2l1, Man2b2, Maoa, Gck, Marchf5, Marcks, Matk, Mcm2, Mcrip2, Mctp1, Mdfic2, Melk, Meltf, Mest, Mfn2, Mfsd12, Mfsd2a, Mgat4b, Mgst3, Micu2, Mipep,
Mkrn2os, Mlst8, Mmp7, Mogat2, Msrb3, Psap, Mthfd1l, Mvp, Myo1d, Nadk, Napepld, Nbdy, Nckap1l, Nedd9, Nek2, Neu3, Niban1, Niban2, Nmrk1, Nnt, Nol4l, Npc2, Nqo1, Nrp2, Nsl1,
Nt5e, Nubpl, Nudt2, Nudt9, Nutf2, Nxpe4, Olfm1, Olig1, Osbpl3, Ostf1, Ostn, Otop1, Otulinl, P2ry14, Pacrg, Palm, Parl, Parp8, Parvb, pc, Pcdh18, Pctp, Pde4d, Pde7a, Pdha1,
Pdxp, Peds1, Pex11a, Pex19, Pex3, Pgd, Pgrmc2, Phldb1, Piezo1, Pigp, Pigq, Pip4k2a, Pitpnm1, Pak1, Pla2g4f, Pla2g7, Plekha1, Plekha2, Plekha8, Plekhb2, Plin4, Pls1, Plscr4, Pltp, Pmm1,
Pnldc1, Rpa2, Polr2m, Pparg, Ppm1a, Ppm1h, Ppp1ca, Ppp1r18, Ppp1r3b, Ppp1r3g, Ppp1r9b, Ppp2r1a, Ppp2r1b, Ppt1, Prelid2, Proca1, Ptgr1, Ptp4a3, Ptprm, Pygb, Qsox2, Qtman, Rab44, Rab8b, Rad51b,
Rap1b, Rap2b, Rapgef3, Rapgef5, Rasl10b, Rbm3, Rbms2, Rcan1, Rcan2, Rdh16, Renbp, Rer1, Rftn1, Rgs10, Rmdn3, Rnd2, Rnf24, Robo1, Rorc, Rps6ka1, Rsph4a, Rtn4, Rufy4, S100a11, S100a13,
Samm50, Sbk1, Cd36, Sdc1, Sdc3, Sdcbp2, Sdhaf1, Sec22a, Sema5b, Sema6d, Septin11, Sergef, Serinc2, Serpina7, Serpinb10, Aig1, Sgk1, Sh3bgrl3, Sh3kbp1, Sik1, Sirpa, Siva1, Slc15a4, Slc16a13, Slc16a5,
Slc16a7, Slc16a9, Slc18a1, Slc1a4, Slc25a10, Slc25a20, Slc25a27, Slc25a4, Slc27a4, Slc35f2, Slc37a2, Slc39a5, Slc43a2, Slc44a3, Slc4a4, Slc7a8, Slc9a6, Smim19, Smpd3, Smpdl3a, Snx12, Snx5, Snx7, Soat1, Sorl1,
Sowahc, Spg21, Spi1, Spire2, Spryd7, Sptssa, Srgap2, St3gal6, St6gal1, St6galnac4, St8sia4, Stambpl1, Stap1, Stard9, Stau2, Stk10, Stk17b, Stmnd1, Stt3b, Stx3, Suclg2, Sulf2, Sult1a1, Sumo1, Sypl1,
Tax1bp3, Tbc1d1, Tbc1d24, Tbc1d31, Tbkbp1, Tceal5, Tceal8, Me1, Tcim, Tcn2, Tdrp, Ten1, Tenm3, Tfcp2l1, Tgfb1, Tgfbr2, Tgm2, Tgm3, Them6, Themis, Thrsp, Tkt, Tm6sf1, Tmbim1, Tmc8,
Tmem120a, Tmem135, Tmem141, Tmem164, Tmem185a, Tmem192, Tmem38b, Tmem71, Tmem86a, Tmem97, Tmem98, Tmsb4x, Tnfrsf11a, Tnfrsf19, Tnfrsf21, Tor4a, Tpm1, Treh, Trp73, Trpm4, Tspan11, Tspan7, Ttc23, Ttpa, Tuba8,
Tyms, Tyrobp, Uap1l1, Ubd, Ube2e2, Ucp2, Unc119, Unc45b, Upp1, Vac14, Vcam1, Vegfb, Vldlr, Vnn1, Vsig4, Vsir, Vti1b, Vxn, Wdfy4, Wdr1, Wfdc2, Wnt2, Wwc2, Wwtr1, Xcr1,
Zc2hc1a, Zfp366, Zfp423, Zfp518b, Zswim7

Down-regulated or lower (1254):
Fam120a, Shld3, Cecr2, Vwa7, Ypel3, Sla2, Spns2, Pfn4, Kcnc3, Pbx2, Klf9, Enpp3, Taf8, Ep400, Tmem161a, Capn8, Nup160, Ltk, Atg14, Pah, Igip, Scara5, Trappc11, Stk4, Scyl3,
BOLA2B, Nudt22, Phaf1, Slco5a1, Ccdc8, Zfp146, Sh2b2, Zfp263, Trmt13, Gdi1, Pxk, Dph2, Sirt4, Cplane1, Meiob, Bicra, Trit1, Jade1, Repin1, Gcfc2, Stk25, Ik, Ncoa5, Ankrd33b, Ehbp1,
Usp8, Ptov1, Cflar, Lad1, Cldn3, Trim28, Clcn2, Slc38a3, Whamm, Crebrf, Socs4, Wdr11, Poli, Edem2, Bcat2, Gprin3, Hnrnpul1, Eif2a, Sos1, Usp47, SLCO1B3, Papss2, Ivd, Dcaf5, Dock8,
Trp53, Taf15, Dcaf1, Fndc3a, Prr12, Mov10, Sdr42e1, Arhgap29, Sptb, Zfand4, Ogfrl1, Dlg1, Plxnb2, Pop1, Me3, Sntg2, Dna2, Fxyd1, Dhrs3, Ncoa2, Snx22, Cyp7b1, Plekhj1, Nudt14, Dyrk1b,
Rnd1, Avpr1a, Slc25a23, Pdcd4, Ercc6, Twnk, Map3k21, Midn, Cep44, Zfhx2, Pign, Fam98c, Dcdc2b, Blm, Epc1, Zscan2, Elovl3, Cant1, Aff1, Prkd3, Tbc1d17, Ccnt2, Tns2, Fmn2, ZNF236,
Nbr1, Grb7, Eva1a, Tug1, Ranbp3, Mon2, Cenpx, Il15ra, Asic2, Sfpq, Lama3, Zfp445, Galt, Moxd1, Pheta1, Gigyf1, Tbc1d22b, Bnip1, Rilp, Eea1, Gprc5c, Usp21, Ppp6r2, Polrmt, Naa80,
Tymp, Acsm1, Spen, Marf1, Gpld1, Hapstr1, Atg4d, Dennd1a, Ube4a, Coxfa4l2, Tnk2, Afmid, Slc22a7, Pym1, Agl, Pkd2, Ctdnep1, Scnn1a, Tmc4, Fzd8, Ranbp10, Myo1b, Polr1b, Mbtps1, Bcl7a,
Tbx6, Nfrkb, Gprc5d, Nup88, Zbtb43, U2af1, Ago4, Irf2, Zkscan14, ZNF292, Pigr, Echdc2, Cbs, Zbtb48, Zbtb11, Lag3, Foxq1, Ampd2, Hsd3b7, Socs2, Gpatch8, Zrsr2, Prpf39, Cldn14, Nfx1,
Slc39a2, Lin7a, Id2, Osgin1, Trafd1, U2af2, Zfhx3, Trmo, Snx29, Mtmr14, Zfat, Ppan, Rab40c, Recql5, Leng1, Kctd15, Acmsd, Trpv1, Rbm20, Sdr9c7, Sptbn2, Tm9sf1, Nr5a2, Ccdc97, Pde4c,
Clk2, Larp1, Ccndbp1, Lrig3, Shmt2, Rnase13, Luc7l2, Furin, Irf6, Psma4, Ino80d, Exosc5, Kat2b, Trdn, Klhl22, Lipc, Ccl25, Elovl2, Abtb2, Fbrs, E2f8, Psma1, Fech, Rgs3, Sned1,
Ptprk, Pald1, Ablim3, Cdk19, Wdcp, Dcx, Ercc6l2, Dlgap1, Scarb1, Hmbox1, Ints8, Ino80, Map7, Zfp696, Phyhd1, Aipl1, Mrnip, Rpain, Zfp513, Tmem234, Slc22a4, Arid5b, Chfr, Gpt, Eps8l2,
Cbx2, Msx1, Zbtb7b, Ptprf, Itga10, Helz2, Dexi, Tram2, Hes6, Rxra, Vwce, Fuz, Vps37a, Igfbp2, B3gnt8, Ewsr1, Smcr8, Gpank1, Tial1, Arfgap2, Alkbh1, Josd2, Kctd5, Nudt7, Exph5,
Ubald1, Plekha5, Fndc4, Spry4, Tfpt, Spout1, Ncoa3, Ythdc1, Sema4g, N4bp2, Serpinf2, Exosc10, Syvn1, Klhl2, Thra, Mtmr4, Sf1, Tut1, Brd2, Riok2, Tuft1, Rabggtb, Cdc42bpb, Otud5, Whrn,
Gigyf2, Dpf2, Hnrnpu, Tom1l1, Tyw5, Slco2b1, Kansl3, Hemk1, Zcchc14, Ap4m1, Vps72, Slc43a1, Sart1, Cela2a, Limd1, Ppp1r9a, Isg15, Phka2, Maml1, Nipbl, Tmem81, Atg13, Pogz, Pias4, Tpcn1,
Ptprd, Erbb3, Nop56, Rnft1, Rai14, Arap1, Bhlhe41, Mbd6, Pde9a, Shisa7, Ndst1, Iws1, Rxrb, Cnppd1, Med24, Hsp90aa1, Mnt, Uri1, Snrnp200, Hagh, Mrs2, Baz2a, Aplp1, Igf1, Mcm7,
Smc5, Dmrt3, Sf3a2, Arid3b, Plcxd2, Bri3bp, Sertad4, Atg9a, Zkscan1, Rnf40, Atf4, Tbc1d10a, Carmil1, Pgap2, Mrgbp, Atxn1, Amigo1, Ercc2, Kansl1l, Arhgef10l, Hnrnpc, Galc, Npr2, Hectd3, Plag1,
Ppargc1b, Scn2b, Als2, Suds3, Mep1b, Bicd2, Mpp4, Srcap, Swt1, Frs2, Fgfr1, Cilk1, Rbm25, Socs7, Cyp2u1, Sfmbt1, Apom, Bmp1, C6, Lsg1, Slc29a1, Aldh8a1, Zfp143, Taf2, Serpina9,
Utp14a, Gcn1, Ppp1r14a, Deptor, Map2k7, Slc25a42, Thrap3, Srp68, Dhx16, Cherp, Ddx23, Atp11c, Phf1, Mcm10, Tada1, Aatf, Crb3, Sema3e, Tut7, Atrx, Polb, Nelfa, Kif5a, Ttc39c, Ier2,
Acsl6, Gorasp1, Cdkal1, Cactin, Clock, Dmtf1, Nek1, Psen2, Dcaf11, Tardbp, Cmtr1, Supt6, Ahcyl1, Ccnl2, Trub1, Upf3b, Pabpn1, Pum1, Neb, Ube2r2, Gse1, Rundc1, Gjc3, Zfp654, Phf21a,
Or4p4, Nxpe2, Rnf25, Hspb6, Matr3, E2f7, Wac, Stk11, Srrt, Cstf3, ZNF444, Nr1d1, Tcp11l2, Tnik, Atn1, Mecp2, Susd4, Rrp9, Tsc1, Slc25a38, Rcl1, C8a, Med13l, Slc17a3, Rangap1,
Pigb, Klhl24, Thpo, Prr18, Cpsf7, Enho, Taf4, Hnrnpul2, Zkscan5, Grem2, Rnf39, Pms1, Dusp11, Ca1, Pax5, Brpf3, Zc3h11a, Agmat, Rmc1, Usp9x, Dalrd3, Slco2a1, Spag1, Rab24, Frrs1,
Ighmbp2, Kcnn2, Sall2, Tars2, Rfx7, Zfp787, D630045J12Rik, Abhd18, Prpsap2, Taok2, Sytl1, Nfix, Tnpo2, Arl13b, Pcgf1, Mn1, Qtrt1, Aup1, Gpatch3, Drg2, Setd1b, Rnf167, Crhr2, Pias3, Brip1,
Azin2, Xkr6, Rbbp5, Ubtf, Bicral, Kdm2a, Kdm3a, Kdm5b, Cep57, Top1, Lrit2, Catsperd, Rtf1, Gtf2ird2, Tmem183a, Neil2, F13b, Sec16b, Ap3b1, Ssbp3, Ngef, Ago1, Proc, Gart, Chd8, Akt1s1,
Apex2, Brd10, Strn3, Hpn, Klf15, Cxxc1, Wdtc1, Crip3, Mcm3ap, Impa1, Tmem161b, Sirt7, Abtb1, Paxbp1, Rufy3, Egfr, Med1, Armh4, Appbp2, Zg16, Atg2b, Zzef1, Ikzf4, Cd276, Jph1,
Irak2, Sltm, Hnrnpl, Pdp2, Mcoln1, Morn1, Htra4, Wdfy1, Amacr, Sort1, Nmb, Cnot2, Acsm5, Sorbs3, Klf12, Abhd14a, Hsf1, Lgr4, Mlxipl, Snrnp48, Ogfod2, IFI27L2, Ercc5, Nrbp1, Slc13a2,
Wdr33, Nhej1, Thoc2, Lysmd1, Pla2g4b, Mta2, Ap1g1, Rsf1, Tmem91, Ddx47, Atosa, Setd1a, Il11ra1, Uggt1, Mterf3, Dyrk2, Hnrnpll, Zfp507, Styk1, Pcmtd2, Tspan33, Ankef1, Cldn1, Dnaja4, Akap8l,
Abhd17b, Kcnab2, Fgfr2, Cnot8, Gtf3c2, Hnrnph1, Cadps2, Tmem179b, Slc12a5, Eral1, Slc8b1, Nr1d2, Fermt2, Slc30a3, Slc66a1, Pfdn2, Ebf1, Ocln, Comt, Rfx1, Abcc6, Brdt, B3gat3, Sec62, Nasp,
Kdm6b, Hyal3, Syngap1, Lrig1, Ist1, Zmym6, Gpat2, Ca8, Aspdh, Dkk4, Zmynd8, Hnf1b, Fam193a, Eef2k, Casp3, Stk38, Acp6, Lin9, Eif5, Mga, Cspp1, Kmt2e, Dennd6b, Ifnar1, Dedd2,
Ip6k1, Hdac3, Trip4, Lats1, Gpcpd1, Hnf4a, Pcdh1, Rab3gap1, Sdc4, Dcaf8, Cabyr, Pdilt, Luc7l, Peli1, Epb41l3, Bcl6, Nuak2, Alkbh8, Farp2, CES3, Rgs7, Pet100, Tarbp1, Ankrd23, Cpa6,
Morn4, Evi5, Mier3, Ganab, Wdr75, Lmf1, Wnk4, Ppox, Tedc2, Agrn, Nox1, Dhx8, Adcyap1, ZNF280B, Bik, Prr14, Mbd1, Pnpt1, Ehmt1, Mier2, Mpdz, Llgl2, Dhx30, Bag6, Lmbr1l,
Wdr24, Snw1, Rab36, Fgfr4, Fhip1a, Tk1, Ttc39b, Mprip, Slc17a2, Upp2, Dpy19l3, Akap9, Cnmd, Ireb2, Crtc2, Erp27, Tepsin, Eprs1, Srsf6, Adck5, Dclk3, Irx1, Nab2, Casd1, Map3k5,
Fbxo31, Zfp598, Setd5, Plcg1, Colgalt2, Pan2, Paxx, Zfp628, Ncmap, Dlc1, Cxcl14, Fnbp4, Cul2, Trhde, Fxr2, Tbcel, Tfap4, Cspg5, Pank4, Pcgf6, Svil, Zfp692, Adcy9, Hps4, Hc,
Mamdc4, Pcbp4, Nrg3, Zbtb17, Epb41l4b, Luc7l3, Ptch1, Mios, Grm8, Gpx5, Rdx, Stat5b, Tpst1, Vipas39, Micall1, Cyp8b1, Clk4, Atp13a1, Col25a1, Pyroxd1, C8b, Smg7, Btbd7, Khnyn, Rictor,
Kyat1, Hsf4, Dact2, Slc9b2, Masp1, Cd4, Zkscan7, Col27a1, Dipk1a, Ciao3, Pnpla7, Eml2, Tcaim, Il1rap, Card10, Mitd1, Uros, Actl6b, Flcn, Wdr45, Cadm4, Zdhhc18, Fyttd1, Adgrf1, Sympk,
Ubp1, Polg, Tnks2, Sec16a, Cdk16, Foxn3, Rcor3, Men1, Inpp5f, Pcmtd1, Chmp7, Dvl3, R3hdm1, Fzr1, Scaf1, Stx4a, Adh7, Dynlrb2, Slc25a34, Dlg3, Med12, Ccl27a, Depdc7, Klkb1, Zcchc24,
Zcchc2, Usp36, Mms19, Osbpl1a, Magix, Rsrc2, Actn1, F12, Cdc37l1, Srrm1, Cdhr5, Lsm14b, Styxl1, Nox4, F7, Mylk, Kcp, Wdr74, SLC35E2B, Kl, Resf1, Lrp6, Mcc, Plpbp, Ppp1r35,
Hsf2, Rpl12, Hsd17b2, Mettl17, Abcb10, Gcnt4, Tbc1d30, Ube2u, Ift46, Dhx36, Prss53, Topors, Tpp1, Hdac1, Atg2a, Bud23, Rbm39, Myo6, Atxn2, Eif2ak1, Ankzf1, Apeh, Cfap418, Spred2, Mllt10,
Igfals, Letm2, Arhgap26, Scap, Plekhg3, MORC2, Cdk17, Plekhg5, Ift80, Fam222a, Zhx3, Faf2, Prpf6, Ilf2, Tnfaip8l1, Pick1, Dtx2, Cgn, Notum, Slc38a2, Gphn, Gba2, Tmem19, Prkcz, Ice1,
Cyb561a3, Adrb3, Tbl3, Tle2, Taf5, Itpr2, Gckr, Mafg, Slc27a2, Tshz1, Cldnd2, Acy1, Lims2, ZNF384, Zbtb7a, Hmcn2, Foxa2, Gpn1, Zscan12, Usb1, Lrp3, Tmem265, Slc35e3, Nr0b2, Prpf18,
Larp4b, Tk2, Tcf20, Irf5, Clk3, Eif4ebp3, Phf12, Ccnt1, Proser3, Stat6, Gmeb2, Top2b, Msantd2, Ptk2b, Apoa1, Fip1l1, Nhsl1, Kin, Ddi2, Gfm2, Gtpbp4, Creld1, Tspan12, Adat1, Ccdc9,
Gpr146, Zc3h18, Ranbp3l, Mtf2, Dhx58, Aatk, Rps6kb1, Lrpprc, Abhd12b, Zfp638, Sppl2b, Pkdrej, Sipa1l3, Abcg8, Rb1cc1, Exd2, Irx3, Msl1, Pim1, Usp54, Stag2, Zfp335, Ppp4r3a, Maf1, Adh4,
Zfp511, Atxn7l3, Ktn1, Ammecr1l, Srsf11, Mettl25b, Rnase12, Dnajc1, Prpf8, Carmil3, Hnrnpk, Arhgap42, Ints13, Grb14, Dhx33, Lsm7, Phlda1, Prdm10, Ftcd, Dgkq, KIAA1958, Pa2g4, Tmem25, Fras1, Cyp27a1,
Mast3, Zfp592, Inca1, Chic1, Eif5b, Tti1, Mia3, Ctdsp2, Afm, Rnf169, Pmm2, Dcp1a, Lmnb1, Efna3, Son, Dhx15, Lancl1, Lrit1, Nlrp6, Klhl3, Fbxo21, Vcpip1, Shc1, Ror1, Rbl2,
Gpkow, Helz, Cops7b, Zfp687, Txk, Chd3, Hnf1a, Gramd1c, Tshz2, Acot12, Cmtm6, Sowaha, Alg6, Irf3, Tead3, Foxk1, Alms1, Trpm7, Prickle3, Cask, Il12rb1, Abcb11, Wipi1, Cdk8, Zc2hc1c,
Golgb1, Cebpe, Inpp4a, Phkg2, Srd5a2, Mtss1, Nub1, Adgrb3, Arhgef37, Hnrnph3, Dcun1d2, Cpsf4l, Wipf2, Cables1, Ern1, Arhgap36, Rnf8, Oga, Mapk15, Cwc22, Actl6a, Slc26a1, Ncbp3, Mief1, Fgfr3,
Rexo1, Dclre1c, Emsy, Nsmf, Col20a1, Kcnk10, Ccdc163, Or9a4, Noxa1, Znrf1, Ptgds, Bmf, Chuk, Bdh2, Phldb3, Dedd, Usp4, Rfx3, Elp3, Brd4, Foxp1, Spata22, Sirt1, Grtp1, Tmem150a,
Creb3l3, Rbpj, Lime1, Inpp5b, Aifm3, Rhobtb3, Hmgxb3, Pipox, Tti2, Mief2, Wbp4, Scly, Cpne2, Slc19a2, Atp8b1, Sco2, Ilkap, Pja1, Rtp4, Creb5, Abca2, Cdkl5, Ring1, Dmac2, Atxn7l1,
Chchd7, Fbrsl1, Srsf7, Abcf3, Gpatch2, Aasdh, Ap5z1, Tecpr1, Slc30a5, Tbk1, E4f1, Tec, Zcchc8, Fbxo22, Kmt2b, Tradd, Chd6, Col18a1, Porcn, Prr3, Chn1, Nop9, Dus3l, Mtmr3, Bclaf1,
Tirap, Erln, Fkbp11, Zfp318, Ptpn3, Serpina12, Rapgef4, Or4q3, Tpp2, Xbp1, Aspscr1, Alkbh4, Tet2, Npas2, Snrpa, Stard13, Prr16, Syce1l, Ppwd1, Txlna, Dcaf6, Dxo, Pcf11, Serpine2, Cwf19l1,
Phyh, Ndrg2, Hmx1, Ccdc28a, Lifr, Cpsf1, Sin3a, Wdr54, Ccn6, Gsap, Rbbp6, Zswim8, Acox3, Slc33a1, Srrd, Xiap, Ankrd54, Chlsn, Tom1l2, Gtf2h4, C1s1, Sphk2, Mfn1, Jmjd4, Hivep1,
Zfp609, Fnip1, Pla1a

Set: GSE171269 1 V 4 PIOGLITAZONE MOUSE
Study: GSE171269
